CRCGN014_HEPG2_24H:F10
Homo sapiens, Harmonizome dataset Carcinogenome Chemical Perturbation Carcinogenicity Signatures

methyl (z)-2-(dimethylamino)-n-((methylcarbamoyl)oxy)-2-oxoethanimidothioate 20.07 um perturbation at 24 h in HEPG2 (Carcinogenome)

Set type: small molecule perturbation
Association: gene-small molecule perturbation associations by differential expression of gene following small molecule perturbation
Measurement: gene expression by L1000 assay

Increased expression (12):
- MYLK (myosin light chain kinase)
- CHMP6 (charged multivesicular body protein 6)
- CXCL2 (C-X-C motif chemokine ligand 2)
- C2CD2 (C2 calcium dependent domain containing 2)
- KDM5A (lysine demethylase 5A)
- HACD2 (3-hydroxyacyl-CoA dehydratase 2)
- TREM1 (triggering receptor expressed on myeloid cells 1)
- DIPK1A (divergent protein kinase domain 1A)
- SFTPB (surfactant protein B)
- RPL29 (ribosomal protein L29)
- PIH1D1 (PIH1 domain containing 1)
- GNA15 (G protein subunit alpha 15)

Decreased expression (11):
LDHD, HMGCS1, SLC7A5, RPS4Y1, CNDP2, DNAJB6, TRAPPC3, EIF5, OXA1L, RAI14, ZNF586
